Gene list: GSE153189_2_v_3_stat1_mouse
Species: Mus musculus (genes given as human orthologs)
Database: Harmonizome dataset RummaGEO Gene Perturbation Signatures
Description: mt864 repeat tumor cell line derived mmtv/mt mammary stat1 wt 1ng/ml ifng vs mt864 stat1ko repeat tumor cell line derived mmtv/mt mammary stat1 ko 1ng/ml ifng (RummaGEO, )
Study: GSE153189
Link: https://rummageo.com/term-search?q=GSE153189
Set type: gene perturbation
Association: gene-gene perturbation associations by differential expression of genes across RNA-seq samples from NCBI GEO
Measurement: gene expression by RNA-seq

Increased expression (1311):
JUP, CECR2, CEBPD, SBSN, MIER3, HES6, TBL2, L3MBTL3, DYSF, SACK1A, COPG2, KRIT1, VIPR1, PIK3R3, ITGAV, PRLR, UBE2C, CDK2, METTL1, PRKDC, ARMC6, TFAP2A, SLC34A2, MEPCE, SENP6,
CDH13, CPA2, TMEM106B, SMURF2, INA, DCAF4, OCLN, HEPHL1, MPC1L, IDI1, MICOS10, BRWD1, MOB1B, LDHA, PODXL, CYTH3, ATXN1, EPN1, DLAT, IFNGR2, LNPEP, ALAS1, GATM, SLC6A8, FAM199X,
CCAR1, KIF2A, ZFP36L1, ATE1, IQCE, KCTD15, HDAC4, THAP2, DEPP1, NOTUM, IMPDH1, BTG2, GCH1, ITPKC, KRT14, SLC38A10, KPNA1, LEMD3, LYSMD3, DGCR8, SUDS3, IL6ST, FGFBP1, DICER1, KCNJ15,
TEAD1, BDH1, RLIG1, TRIP6, TRAPPC4, PLEKHM3, IPO13, CKAP2, C16orf89, POF1B, EML1, R3HDM2, ACSBG1, MAST2, SMURF1, ISCA1, BAIAP2L1, FNTA, NUMA1, PRKAA1, ABHD5, TENT5B, PPP1R14C, DUOX1, ARHGEF4,
HIVEP3, SPEF1, IKBKE, IFNGR1, OSBPL8, STAT6, AHCYL2, MDM2, BTN1A1, CCDC50, ATG4D, TRRAP, PPARGC1B, TSPAN17, SLC66A3, MPP7, PLEC, DAGLA, IDH3A, GNB2, HOOK3, RFLNB, GNE, GNAZ, ADAM9,
STON2, MRPL4, EZR, TUBGCP3, ITGA6, PRR15L, AHNAK, SPRYD3, SOX13, PNPLA6, RLIM, OXR1, CYP2F1, MTHFD2L, SCRIB, GLS, SERPINE1, DVL3, SLC52A3, NUPR1, PCDH1, SGK1, PEA15, STEAP4, COL18A1,
GPR137B, MID1IP1, EXOC1, VKORC1L1, HMGCR, BIRC5, ARHGAP21, VSIG10, CERT1, DEPTOR, PC, HADHA, TGFBR1, RDM1, CYTH1, ARHGAP19, FLRT2, L2HGDH, ZC3H10, INO80C, PRKD1, PTAR1, DAZAP2, BAZ2A, DPY19L4,
EIF2AK1, RBM38, PALS1, CHST7, IRF6, NQO2, PPP2R5C, TFDP1, TET3, CAV2, ARHGEF28, ZBTB42, PRR11, RALGAPB, SBNO2, COX19, FOXF2, ORM1, PATL1, CARD14, EHBP1L1, STOM, CUX1, TRIM36, SYNE1,
FCHO2, IQGAP1, ALG10, S100A3, LAYN, MPZL3, RICTOR, IPO9, LAMA3, OSBPL11, RREB1, DSG3, AQP9, DEPDC1B, NLN, HOXA10, ANKRD13A, DYRK2, AFF4, IL33, MPZL1, PPTC7, ELAPOR2, DSPP, EMX2,
PYM1, ACVR1B, SMARCD2, SH3PXD2A, FXYD5, CLK3, CHML, CDADC1, SOCS6, SSH2, AP4M1, BBOX1, CEP170B, TMEM183A, BPTF, MAPK6, UNC13B, LCOR, HECTD4, LMTK2, TAGLN2, EOMES, RACGAP1, RMI1, MBD6,
RNF41, NFKBIA, TTC7A, RASSF9, RAB3GAP1, SLC6A4, BRAF, MIMS1, CTSH, DFFA, PAK3, PCDH7, CAMSAP3, EPB41, SLC25A39, JAG1, CANT1, UBE2N, PLXNA2, CCDC127, CXADR, ADGRL3, MAP4K4, KMT2C, ST3GAL2,
FAM8A1, CKS2, CACHD1, IRF5, TTC39A, SULT2B1, ATOX1, THOC3, TMEM41A, VPS13D, GAS2L3, SUMO2, DPH3, TOGARAM1, TAF2, ATRNL1, LRRC58, LIN7C, GMNN, APLP2, GSE1, CHST3, LRATD1, BAG4, THOC2,
RFX7, CASZ1, PKP3, BLTP3B, SMAP1, PIP5K1B, SRRM4, RAPGEF3, ACO1, SPRYD4, MADD, BMPR2, HDAC3, SORCS2, STARD10, DBNDD2, DDX46, TAF4B, MTHFD1L, SPMIP3, KLRG2, RAP1B, DMXL1, STXBP6, B3GALNT2,
TJP2, RASAL2, ADAM12, INTS15, IMPACT, KIF27, AQP3, YWHAH, WDR44, BTBD10, FUT8, RHBDF2, KIF13A, ERBIN, DLD, GSTK1, PAK4, GALR2, FMN1, DNAI4, CHL1, PTPN3, DUOXA1, PGAP1, CELSR2,
BCL6, BCR, ATP5MF, TIPE1, ACP3, KIAA1217, MRPS30, DCLK1, FRS2, CAMKK1, RAB6B, GCNT2, SCAMP1, CBX2, TSLIG2, BTG1, SLC25A5, MAP3K5, PARM1, FILIP1L, IL10RB, RAPGEFL1, BICD2, ABL2, TNPO1,
CAPN2, SLC35G1, MIF4GD, FANCC, BTBD1, GRHL3, GNA12, MMP15, RRBP1, GGT6, FAT2, CDA, PCYT1A, SSR1, ZBTB39, CHCHD10, CAV1, CAMKK2, PABPC4, SRGAP2, HAGH, TLE5, SLC5A3, INTS1, SMIM20,
MINK1, CAVIN1, TECPR1, MYOF, PTPN12, CSGALNACT1, MAP2K7, ESYT2, ATXN7L3, RALA, IDH1, ECHDC1, TOMM7, SGTB, LAS1L, ESYT1, FBRSL1, CREB1, DMKN, GPR87, CPT2, S1PR2, PHACTR4, CLTB, ZMIZ2,
DDX41, ANKRD22, WIPF2, KNL1, MORC2, GOLGA7, NDUFAF2, TXNRD3, VSNL1, UEVLD, LTBP1, ADGRL1, EGFR, CYB5R3, NAT14, PLXDC1, MGAT4A, RASSF10, PDE1C, BAD, PSAPL1, PKD2, FAM193A, GSTO1, SIPA1L3,
NECTIN1, PBRM1, OCEL1, UBE3A, SYT5, NXT2, TMEM245, CAMK2N1, MYO5B, ANKRD9, CDK13, PI4KA, SPTBN2, IGSF9, DCAF10, TTC9, PDGFB, CEP120, ATP8B1, HSPB8, CPNE3, RPS26, SLC18A1, MYL6, FKTN,
TRAPPC13, CRIP2, PURA, NUDT1, SLC4A2, TTC23, XPOT, DUSP7, CERS5, POC1B, ARHGEF12, PLEKHA1, EPN3, LFNG, EIPR1, TMTC3, SRD5A1, DEK, SKIC3, EPHB4, PITPNA, SBNO1, PLXNB2, NET1, SEPTIN9,
SLITRK5, DIAPH1, ADCY8, ZNF7, TRAK2, OGFOD3, FNTB, TGFBI, ATP11A, RXRA, CAMSAP2, GFM2, CLDN4, SPINK5, KCNH3, CTSL, EPGN, SLC25A3, BRD9, CACNB3, MAD1L1, ADAM10, SLC38A2, MAPKAPK3, BAZ1B,
TSPAN1, DGLUCY, PAN3, NR1D1, ITGB4, RBBP8, PLCB3, DMAC1, SERPINB5, CAP1, TOP2B, AP3B1, MON2, CR1L, DCUN1D2, TEC, ITPR3, DENND5B, USP15, FASN, B3GLCT, S100A14, SRRT, CIT, ALCAM,
GLTP, NLRX1, NACA, TCIM, RBMS2, BCL7B, MFSD6, SLCO4A1, GFOD1, MREG, HSPB1, CLCN4, TRMO, EPHX1, ARID1A, SLCO3A1, BTBD16, JMJD1C, PLS1, GDI2, RAPGEF5, MAPK3, OGA, EPAS1, ITGB8,
GIGYF2, CTNNBIP1, POLK, ESRP1, METAP2, PDAP1, PRR14L, NOCT, ERBB3, CYP4B1, VPS13B, POLR3G, ZDHHC3, LHX2, SNTA1, IL13RA1, SASH3, MAP3K2, ZBTB38, CLPTM1L, RP2, ZDHHC4, LIMK2, CAB39L, SHTN1,
UFL1, EXOC3, CDC42BPB, MPG, RAPH1, ATP5F1A, CDKL2, SELENOI, ARPC1B, GIT2, ECI2, PPL, KNTC1, WNT4, CDC42BPG, NKD2, SH3BGRL3, L1CAM, LARP4B, GALNT18, NFS1, ARHGEF3, SLC22A23, NFKB2, SLC30A5,
DNAJC14, CCDC59, ARAP2, FLOT2, GOLGA4, DCTN2, GOLGB1, LATS1, ZNF185, GAN, AHNAK2, KIAA1191, CPSF4, PRKAG1, FGD6, CLN8, PURB, DMXL2, SCYL2, AFF2, SIK2, UBQLN1, TMBIM1, PPM1H, COBL,
PDS5A, TLCD3A, ABCC1, COX14, LARP4, NFIA, ITSN2, KDM7A, ACAA2, DAB2IP, PPP1R13L, RPL21, FAF2, CSTB, ENGASE, AQP5, MOSPD3, C1QTNF1, SACK1B, SSBP2, RHOU, MTRR, RPS6KA3, GPR161, SEC22C,
ESYT3, CA5B, MRPL33, EDRF1, DVL1, NUP107, DEGS1, HSPA4L, SUMO3, PIK3R1, GLS2, INSR, VAMP3, PRKAR2B, DAAM1, SGO2, SETD2, ARID4B, RPS23, ADAP1, PDZD2, TMPO, FGD3, APAF1, RNF145,
TBK1, SPECC1, EREG, SAMD12, NAP1L1, PGM2L1, TBC1D30, SH3BGRL2, TNS2, RAB15, TWF1, ZNF521, ENDOD1, TPD52, PDS5B, SLC5A8, SNAPC2, PNN, ZBTB44, FMNL1, CA12, TPRN, ELOVL7, MFN2, REEP3,
USP46, H2AX, MGST3, HIGD2A, RPS6KB1, NAV3, CCNT1, BOK, C5orf24, NHLRC2, SEC14L1, DOCK9, PLD2, NUP210, COL17A1, SYK, HADHB, SVIL, MORC4, PLAU, RAB35, CRYBG2, ORAI1, FAM151B, AGTPBP1,
SPAG9, DDHD2, NEK7, FAAH, DIPK1A, CAST, ANXA1, BCL7A, ATP5F1B, SMARCA2, FCF1, PRKCA, TFCP2L1, WDFY3, ADGRF4, CCDC88C, MGAM, TARS3, ADAMTS9, DGKZ, SACM1L, SEMA4D, LDLRAP1, IER3IP1, KIF5B,
SNAI3, CERK, IRGQ, SYNJ1, ACTR3B, KIF9, PSD, ECM1, NAA35, PAK1IP1, ARVCF, TAF6, CRACR2B, USP53, RALGDS, BNC1, INF2, ATP5IF1, PPP1R12A, SPATS2L, ZMYND11, MTCL2, KLHL20, PHF1, TRPV3,
KIF26A, NBEAL2, EXOC2, RALGPS2, SNX15, TSKU, ARRDC3, COMMD1, REL, PPP1R14D, POM121C, SSNA1, PFAS, SLTM, DNAJC21, CLPB, RALGAPA1, MACO1, GLYR1, MAST4, E2F7, SCIN, SOCS2, YTHDC2, NEURL1B,
TNRC18, PFKFB2, ATP13A3, NQO1, DOCK8, PCNX1, AGO3, ENTPD5, TASOR, PDZD4, DSC2, ARID2, CTXN1, CLDND1, LLPH, ADTRP, MASP1, ADRA2A, SERF1B, ULK2, CBX8, MCM9, MICAL3, SUSD6, ATP10B,
INPP4B, CHD7, NPEPPS, SEMA3F, DDX19B, KRT6A, FAM120A, CBL, MYO5A, RASSF3, PRKAG2, DIAPH2, ANKRD29, RAPGEF6, NBEAL1, ATG9B, CYC1, FGFR2, MDH2, UBE2Q2, MAPK11, SLK, SERTAD4, ATXN7L3B, MED10,
CD44, PDIK1L, EFL1, ANKRD10, MORF4L1, CYSTM1, EFNA3, ARPC3, CS, ACOX1, MOXD1, TMEM267, TIMM44, SPEN, INAFM1, GPBP1L1, TSFM, B4GALNT1, SPTLC1, EFNB2, SAXO6, KRR1, CHUK, PADI4, MIF,
LAMB3, BUD31, SEL1L3, VDR, HELZ, NPTXR, TP63, LSM11, NFRKB, NEDD9, TRIM65, SNRPN, DAGLB, REV3L, CYP19A1, TMC7, LRWD1, ZFC3H1, MAN1A1, CPOX, ADORA1, TRAF3, NAB1, MRTFA, CLIP2,
SLC44A2, KMT5A, TCF7, ARHGAP32, TACC3, ELAVL2, XPR1, ERLIN2, NADK, BAZ1A, SULF2, SYNE2, RAP2A, INPP5F, HIVEP1, ZBTB35, MID2, ELK3, BDP1, POC5, NFE2L2, BCL9L, GJD3, LTA4H, MINDY2,
ZNF436, FZD6, OS9, RNF6, PTK2B, WDR35, SHCBP1, ASPA, ICMT, SMAD5, PRKAR2A, YOD1, LYST, NDUFS6, PLPBP, DPP8, HEXIM1, DEPDC5, SGCB, CNST, LRIG1, SARNP, CDK8, CETN3, C2CD2L,
FOXO6, APPL2, ZHX1, MSN, LNX2, DCUN1D4, NDUFS4, DUSP18, PRKCH, ATP6V1D, SEL1L, TRABD, BLNK, GTF2IRD2, AGO1, KIDINS220, G2E3, CYRIA, LPGAT1, DIP2A, SPOP, ADGRG6, TMEM63A, MARK2, CEP350,
ADAM8, PRDX1, RND2, ITPRID2, SEC14L2, SLC26A1, CSNK1G1, CCNB1, WDR45B, CHRNB1, IDS, INTS2, CMBL, SDHA, DUSP14, LMLN, ADAM17, LPCAT4, BPIFC, REXO2, CEP290, IGF1R, SIRT7, MAP3K8, SPIRE1,
MYH7B, RNF141, SANBR, ATL2, HSPH1, UQCRH, SERPINB2, SLC38A6, ABCA12, SBF2, MAPK12, TBCD, LMAN2, MMP25, PKP2, PKP1, RGS16, OGDH, SLC35F6, ARHGEF18, KDM1B, RPL41, TMEM64, PON2, RUNX1,
ABTB3, SLC1A1, PCBP3, WNT9A, JADE3, SMARCC2, ZNF558, PPP2R3A, PTBP3, KLF6, S100A16, FHIP2A, NR4A2, ABR, CPNE1, DGKA, CAND1, JARID2, WDR62, SLC45A3, EOGT, ATP13A2, FTH1, KDM5C, SCML2,
INO80D, TDRD1, TMOD3, CLIP4, GTF2I, ATP2B4, MAK, KLC1, MBOAT1, KLHL12, HIVEP2, KRT8, CD109, RASSF6, MRS2, POLB, SLC44A1, TUBA8, MEGF9, PADI3, IL1R1, TNRC6C, ICE1, POU2AF1, COQ7,
DNAJC6, KCTD12, RAB5B, KIF22, MEX3B, PRELID1, NRARP, AK6, MICALL2, CDC25B, HOMER1, ACOT13, FRMD4A, AKR1E2, ATF7IP, MCC, AGPAT5, GALNT4, KITLG, IL18R1, SLC16A2, MACF1, TANC1, KIF1B, NAPEPLD,
PSTPIP2, SLPI, LDAH, ZDHHC21, ENAH, AREG, MTREX, DAG1, DOK5, TEDC1, EEA1, SPRR1B, CCZ1, SNRPF, FIS1, BRAT1, RAD17, RAD50, ELF5, ZNF664, FERMT1, USP34, SPAG5, MAP3K6, CDC14B,
NEMP1, PLEKHG3, AMOTL1, PIP4K2C, SLAIN2, ARID4A, PCGF3, TPP1, PDCD6, ENTPD3, SH3PXD2B, ABHD11, SRGAP1, PPIP5K1, BRD10, SGK3, IRS1, ECHS1, MAP1B, C9orf152, IPMK, CRIP1, CORO2A, CYB561, SHKBP1,
APC, CEP128, USP54, KDM2A, C2CD2, FAR1, CENPC, EVPL, SLC67A2, ZNF282, ZZEF1, BPGM, RC3H1, MAN2A1, LMO1, CNOT2, AP1S2, DUOX2, NSD1, IRAK4, RASA1, FAM117B, TBC1D2, CWH43, MTR,
DUSP11, CHFR, PLCG2, NARF, ZBTB7B, FUT9, OPA1, FOXQ1, KHSRP, INHBA, UBE2O, TMEM94, IFT54, ZC3H4, ARPC5, POR, PKNOX2, COL19A1, NEDD1, NOP16, JMY, TMEM170B, JAG2, JPH1, CPT1A,
POLG, CDK2AP2, SUN1, MACROH2A1, RERE, CITED2, ESRP2, RNF144B, MSRB3, POLR1D, CLOCK, ZMYND15, SNX13, PHF20L1, TGM5, PLEKHH1, ZC2HC1A, UBE4A, DIP2B, UIMC1, FLT1, HOXB13, HELB, EIF2S1, EVI5,
FOSL2, PRC1, BICDL1, ATRX, SYNRG, BTF3, PDCL, MRPL42, GPD1L, FAABTP, RUNDC3A, EDEM3, GJB5, RNF38, HMGB1, MIS18BP1, PNKD, SERPINB10, SERPINB13, DYNLT3, ATP2B3, BUD23, AP1S1, RNF11, EPN2,
MICAL2, ELL2, ABCA5, ZBTB16, FBXL5, MMGT1, EXD1, BSPRY, TSPAN14, MED13L, SLC30A9, ZDHHC9, TTLL10, HECTD3, CAPG, TP53INP2, MROH2A, TAOK1, PLBD1, MARVELD2, PPIA, PHOSPHO1, CCT2, CORO7, EAPP,
RASA2, IL4R, TRIP11, SFR1, SEMA5A, DNMT3A, RNF43, ZNF597, RASA4, EPC2, CALM3
